Hydroxyfasudil_KATO III
Homo sapiens, Harmonizome dataset Tahoe Therapeutics Tahoe 100M Perturbation Atlas

Hydroxyfasudil perturbation in KATO III cell line (Tahoe Therapeutics)

Set type: drug perturbation
Association: gene-drug perturbation associations by differential expression of gene following drug perturbation
Measurement: gene expression by RNA-seq

Increased expression (100):
- HSP90AA1 (heat shock protein 90 alpha family class A member 1)
- FGFR2 (fibroblast growth factor receptor 2)
- HSP90AB1 (heat shock protein 90 alpha family class B member 1)
- TMC5 (transmembrane channel like 5)
- SYNE2 (spectrin repeat containing nuclear envelope protein 2)
- MBNL2 (muscleblind like splicing regulator 2)
- MACC1 (MET transcriptional regulator MACC1)
- PTPRK (protein tyrosine phosphatase receptor type K)
- LMO7 (LIM domain 7)
- LCN2 (lipocalin 2)
- DSPP (dentin sialophosphoprotein)
- PCSK5 (proprotein convertase subtilisin/kexin type 5)
- RALGAPA2 (Ral GTPase activating protein catalytic subunit alpha 2)
- HSPH1 (heat shock protein family H (Hsp110) member 1)
- ANXA1 (annexin A1)
- HSPA8 (heat shock protein family A (Hsp70) member 8)
- TM4SF1 (transmembrane 4 L six family member 1)
- KLF5 (KLF transcription factor 5)
- SIK3 (SIK family kinase 3)
- STAT1 (signal transducer and activator of transcription 1)
- LDLRAD4 (low density lipoprotein receptor class A domain containing 4)
- DNAJB1 (DnaJ heat shock protein family (Hsp40) member B1)
- GULP1 (GULP PTB domain containing engulfment adaptor 1)
- UBB (ubiquitin B)
- AFDN (afadin, adherens junction formation factor)
- SPATA13 (spermatogenesis associated 13)
- FAAH2 (fatty acid amide hydrolase 2)
- ARHGAP32 (Rho GTPase activating protein 32)
- LOC102724023 (glutamine amidotransferase class 1 domain containing 3B)
- PARP14 (poly(ADP-ribose) polymerase family member 14)
- MYO1E (myosin IE)
- RPL26 (ribosomal protein L26)
- RPS17 (ribosomal protein S17)
- HDAC9 (histone deacetylase 9)
- RPS3 (ribosomal protein S3)
- HSPD1 (heat shock protein family D (Hsp60) member 1)
- POF1B (POF1B actin binding protein)
- FOXP1 (forkhead box P1)
- NEDD4L (NEDD4 like E3 ubiquitin protein ligase)
- CDK6 (cyclin dependent kinase 6)
- SHROOM3 (shroom family member 3)
- INPP4B (inositol polyphosphate-4-phosphatase type II B)
- EZR (ezrin)
- MBNL1 (muscleblind like splicing regulator 1)
- PPP1R15A (protein phosphatase 1 regulatory subunit 15A)
- SP100 (SP100 nuclear body protein)
- RNF213 (ring finger protein 213)
- HSPA1A (heat shock protein family A (Hsp70) member 1A)
- SORL1 (sortilin related receptor 1)
- UBC (ubiquitin C)
- MYL6 (myosin light chain 6)
- ETV6 (ETS variant transcription factor 6)
- NPM1 (nucleophosmin 1)
- MYH9 (myosin heavy chain 9)
- RPL18 (ribosomal protein L18)
- MGAT5 (alpha-1,6-mannosylglycoprotein 6-beta-N-acetylglucosaminyltransferase)
- MGAM2 (maltase-glucoamylase 2 (putative))
- SET (SET nuclear proto-oncogene)
- LRRTM4 (leucine rich repeat transmembrane neuronal 4)
- GOLGB1 (golgin B1)
- EXT1 (exostosin glycosyltransferase 1)
- KMT2C (lysine methyltransferase 2C)
- CCDC146 (coiled-coil domain containing 146)
- RPL21 (ribosomal protein L21)
- RFX2 (regulatory factor X2)
- GDA (guanine deaminase)
- ITGB8 (integrin subunit beta 8)
- EIF3A (eukaryotic translation initiation factor 3 subunit A)
- KIF16B (kinesin family member 16B)
- BCAS3 (BCAS3 microtubule associated cell migration factor)
- PATJ (PATJ crumbs cell polarity complex component)
- AHCYL2 (adenosylhomocysteinase like 2)
- HSPB1 (heat shock protein family B (small) member 1)
- PHF3 (PHD finger protein 3)
- TMEM45B (transmembrane protein 45B)
- EEPD1 (endonuclease/exonuclease/phosphatase family domain containing 1)
- DST (dystonin)
- MCU (mitochondrial calcium uniporter)
- MYO9A (myosin IXA)
- HIVEP2 (HIVEP zinc finger 2)
- TIPARP (TCDD inducible poly(ADP-ribose) polymerase)
- ZNF292 (zinc finger protein 292)
- EXOC6B (exocyst complex component 6B)
- ADGRF1 (adhesion G protein-coupled receptor F1)
- IFI6 (interferon alpha inducible protein 6)
- TMOD3 (tropomodulin 3)
- MRPL18 (mitochondrial ribosomal protein L18)
- RPS12 (ribosomal protein S12)
- AGR3 (anterior gradient 3, protein disulphide isomerase family member)
- ARID5B (AT-rich interaction domain 5B)
- YWHAE (tyrosine 3-monooxygenase/tryptophan 5-monooxygenase activation protein epsilon)
- RABGAP1L (RAB GTPase activating protein 1 like)
- COBL (cordon-bleu WH2 repeat protein)
- MYH14 (myosin heavy chain 14)
- TCP11L2 (t-complex 11 like 2)
- SEPTIN9 (septin 9)
- LPP (LIM domain containing preferred translocation partner in lipoma)
- DNAJB6 (DnaJ heat shock protein family (Hsp40) member B6)
- RRBP1 (ribosome binding protein 1)
- SCAPER (S-phase cyclin A associated protein in the ER)

Decreased expression (100):
HSPA5, HSP90B1, GAPDH, CEMIP, NPSR1, S100A6, GPRC5A, CEACAM6, RPL35A, TMSB10, NDRG1, P4HB, AGR2, PDIA3, HSD17B12, GMDS, ANLN, SCD, PDIA6, POTEF, PKM, S100A10, ANXA2, PTMA, KRT18,
PDIA4, PPDPF, AREG, FLNB, CALR, GFPT1, CLDN7, MAML2, KRT8, INSIG1, TMEM123, BIRC6, H1-0, EMP1, ACTG1, TPM4, RAB1A, ERO1A, CEACAM5, WDR45B, LOC112694756, ATP1B1, DEK, PTPN12, HMGCS1,
SPINT2, PICALM, TOP2A, HYOU1, KPNB1, ADAM9, PABPC1, IFI27, SMC4, XPO1, S100A9, MKI67, YWHAZ, CLTC, ACTN4, HM13, ACSL3, YWHAB, CD46, SLCO1B3, ERRFI1, BCL2L1, SLC7A11, HMGA1, ECT2,
RBPJ, IARS1, GSTP1, DNAJC3, ACACA, RTN4, COPB2, RAB6A, CTNND1, CTBP2, LYZ, MINDY2, MAP1LC3B, RBCK1, VEGFA, FAT1, HERPUD1, KLK10, SERP1, RPS24, SLC2A1, PGK1, FGD4, GARS1, AVL9
